Gene list: MAPK8IP1
Species: Homo sapiens
Database: Harmonizome dataset LINCS L1000 CMAP CRISPR Knockout Consensus Signatures
Description: mitogen-activated protein kinase 8 interacting protein 1. This gene encodes a regulator of the pancreatic beta-cell function. It is highly similar to JIP-1, a mouse protein known to be a regulator of c-Jun amino-terminal kinase (Mapk8). This protein has been shown to prevent MAPK8 mediated activation of transcription factors, and to decrease IL-1 beta and MAP kinase kinase 1 (MEKK1) induced apoptosis in pancreatic beta cells. This protein also functions as a DNA-binding transactivator of the glucose transporter GLUT2. RE1-silencing transcription factor (REST) is reported to repress the expression of this gene in insulin-secreting beta cells. This gene is found to be mutated in a type 2 diabetes family, and thus is thought to be a susceptibility gene for type 2 diabetes. [provided by RefSeq, May 2011] (NCBI Entrez Gene Database, 9479)
Link: https://ncbi.nlm.nih.gov/gene/9479
Set type: gene perturbation
Association: gene-gene associations by differential expression of gene A following perturbation of gene B
Measurement: gene expression by L1000 assay

Increased expression (249):
SSBP2, LCN2, HTRA1, S100A11, MMP1, RPS4Y1, TFPI2, KRT7, CSTA, CLEC11A, KRT19, TPSAB1, CYP1B1, UCHL1, AEBP1, CYBA, NID2, AGR2, KDM5D, GPRC5A, PTK2B, CTSD, CA12, ENC1, VCAN,
SMS, TACSTD2, MYB, CD37, INHBA, ALDH3B1, SIX1, TSPYL5, COL6A3, EPCAM, WFDC2, ELF3, SERPINB2, QPCT, TM4SF1, IPO13, SRPX, BHLHE41, STK26, FLRT3, THBS2, HLA-DQA1, DEPTOR, KYNU, SH3YL1,
AK1, EYA2, LAMP5, AKR1C2, AOC1, DEFB1, LTBP2, SNHG32, FBP1, FRMD4B, VTCN1, MSMB, TSPAN1, COL9A2, SYNE3, S100A9, RRAGD, PHLDA2, CAPN3, HGF, OXA1L, UCP2, S100A4, AZU1, KRT15,
LPXN, MOK, CD9, TCN1, CAMP, CEL, PHYH, SPATS2L, CXCL8, HK2, IER5, NPIPB3, COL16A1, GOLGA8H, CDC42EP3, TP53I3, CDKN2A, CLDN3, TPD52L1, PNMA8A, SERINC5, SLC16A4, HDHD3, SCPEP1, PLK2,
RARRES1, STK38, EEIG1, TESC, IFI6, SATB2, IL2RG, SPINT2, FAM107A, THBS1, KRT14, GLOD4, LIPG, IGLL1, MICAL1, MAGED1, MLF1, BIK, NPC2, IRF5, DPYSL2, DEGS1, TEX10, EFHD2, PROM1,
GALNT3, HDAC9, SELPLG, LAMC2, TRAPPC6A, MLPH, KCNJ16, STXBP2, PDGFRA, USP3, PTP4A2, ITGBL1, MARCKSL1, NOTCH2NLA, DPEP1, CYFIP2, SCGB2A1, SYNE1, SLC35A3, FAM171A1, LGALS3, GALNT6, CXCL12, MPC2, CFP,
EIF6, MUC5AC, UGCG, COMT, DSP, CDH6, POLR2D, CLDN4, SCG5, ASRGL1, ING3, OLFM4, RIPK4, MBL2, PEG10, HIGD2A, PRKCD, DMTF1, TSPO, MDK, GADD45A, TGFB3, FXYD2, JAG1, LTF,
TSC22D4, EMP1, ARPC1B, LTBP1, SMYD3, DUSP10, FOXJ1, ZMAT3, PCP4, IGFBP6, CTSG, ARHGAP29, PFKP, HAS2, ERBB4, GGT1, TNFSF13, PLAUR, CD4, ALDH3A1, GP1BB, ALDH2, STEAP1, PTER, S100A12,
CDH3, RNASET2, STC2, LYN, FCN1, MX1, HP, PLBD1, TPST1, PRPF4, ALOX5, PDZRN3, CCND3, ITGA4, TMEM45A, ADAMTS1, RTN3, TCTA, CYBB, RGS4, PIK3R1, CUEDC1, UNC93B1, TICAM1, DACH1,
EIF1AY, SMURF2, CD44, RNASE3, NUP210, ZIC1, ATP8B1, RAP2B, COPG1, CXCL1, DMXL2, BTK, FJX1, COL14A1, KANK1, ANP32B, SPATA20, DDX3Y, MZB1, QSOX1, YPEL5, CES1, FIS1, HGD

Decreased expression (249):
DNAJA3, CD40, CA2, AQP1, FABP4, BMP4, ARNT2, CDC20, TIMM22, EEF1A2, CAV1, PCK1, CXCL9, CPE, SLC6A8, GBP1, MTUS1, CXCL10, CCL4, IDO1, RGCC, SHC1, PTPRZ1, ENPP2, RTN2,
SLC16A1, MAN2A1, CHN1, ARG2, GLUL, PRDX2, P2RY14, FOXO1, GIMAP4, DPYSL3, SERPINB9, SST, MYBPC1, SPARCL1, KCNK3, SLC39A14, PLA2G2A, LCP1, ID1, ADAMDEC1, IGFBP2, PEA15, TXNIP, GZMB, ALDH1A2,
GRK5, NES, TFPI, MSX1, FGFR2, HSPA4, NTS, SMC1A, SEZ6L2, PCSK1, NIT1, PACSIN2, IER2, CXCL13, HCRT, GANAB, DCTN4, SUB1, CHGB, VWF, SLCO4A1, ST13, PCSK6, ATP6V1D, CLIC2,
SEC14L1, FGFR1, CD99, IMPA2, PLA2G4A, CALD1, ABLIM1, VPS72, A2M, PDE4B, ITGA6, MYH10, S1PR1, SLC2A5, FOXF1, MEX3D, ORC1, L1CAM, COPS7A, MDFIC, CXCL11, AP2B1, TUBB2A, ETFB, CHN2,
EIF5A, GBP2, CDH5, PBX1, TMEM14A, MMP12, HLA-F, NUDT21, PLPBP, CALCRL, EIF2S3, PTK2, HLA-B, DLX2, GJA1, FZD5, CNN3, MEP1A, CD36, PLVAP, GSTA1, SNX13, SMARCA1, MCL1, DKK2,
HCP5, HS2ST1, MYL2, CCL8, CAVIN2, AADAC, GIMAP6, ZNF395, CYP26B1, SELENOW, TIE1, DEPP1, XCL1, TENT4A, TGFBR3, SRSF1, NLGN4X, CDC6, ID3, TTLL12, STON1, ADH1B, ASAP1, PDE2A, XIC,
NR1H3, ACD, TIMP3, SEPTIN10, SFTPA2, FLT1, PSMC3, SOCS1, COPA, TFAP2A, PCSK5, HSD17B6, TSPAN13, FBXL12, CARHSP1, MCM5, AMMECR1, KCNJ2, SFTPC, KIFAP3, COLEC12, GPR171, TAL1, CACNA2D2, MKNK1,
RHOA, FANCG, SDC4, GZMA, HSD11B1, ATG5, FOXM1, PTPRF, BANK1, GOT2, IRS2, CLCN3, ATAD2, AURKB, RAB13, GLO1, TNKS, SI, STOM, MYOT, CASP1, IRF8, ATP9A, MACF1, CYTIP,
CD83, MAP3K7CL, FSD1, RGL1, BMP2, KLRF1, RRM2, CADM1, NQO2, FABP1, SDF4, UBE2I, ACTA1, NPR3, DFFA, ANKS1B, PSAT1, MAGEA3, XPO7, IL18R1, CKS1B, ACP2, MT1M, CRTAM, FOXF2,
COQ8A, STAT3, MRPS16, OLFM1, GRB7, ETS1, GIMAP5, TMSB15A, LMAN1, HBB, RGS5, MAP7, NUSAP1, MARCKS, KLHDC3, F13A1, GCH1, CSF2RB, UGT2A3, MTHFD1, CLCA4, MYH2, GPR37, MT1E
